Organism: Mus musculus
Source: Enrichr library RNAseq Automatic GEO Signatures Mouse
Set type: genes differentially expressed between conditions of a GEO RNA-seq study

Up-regulated or higher (250):
4933430I17Rik, Abca6, Abcc1, Acer2, Ackr1, Acss2, Adamts3, Adgrg1, Adh1, Adh7, Agt, Ahnak, Akap1, Aldh1a2, Aldob, Alox15, Ampd2, Angpt4, Ankrd46, Aoc1, Aox1, Arid5a, Arl6, Bnc1, Asns,
Atm, Atp1a2, Batf, Bdkrb1, Bend5, Bik, Bmp5, Btg2, C7, Ca6, Camsap1, Cars1, Cbr2, Ccdc120, Ccdc91, Ccl21d, Cd2, Cd209a, Cd209f, Cd209g, Cd59a, Ceacam1, Cep85, Cfd, Cfl2,
Chd9, Chi3l1, Chic1, Cnbd2, Cxcl1, Cyp2b10, Cyp4f17, Cytl1, Dcstamp, Ddo, Dkk3, Dnaja1, Dnajb1, Dnajc7, Dnmbp, Dpys, Dus4l, Dync1i1, Ecm1, Ednrb, Efna1, Egflam, Egfr, Eif3s6-ps2, Eif3s6-ps4,
Elk4, Elovl5, Endou, Enkur, Ephb6, Epn2, Eps8l2, Eral1, Fam135a, Fam13c, Fam151a, Fam204a, Fbln1, Fcna, Fgf1, Fgfr1, Fibin, Fkbp5, Fmo3, Fn1, Fos, Gm12191, Gm12226, Gm15501, Gm5621,
Gm8276, Gng8, Gpx3, Gsn, Gstm2, Gstm7, Gucy1a1, H2-DMb2, Hdlbp, Helb, Hmgcs2, Hspa13, Hspa1b, Hyal1, Hyal2, Icam2, Icosl, Ier3, Igf2, Ikbkb, Irf4, Jam3, Jpt2, Jun, Kcnn1,
Kdm5b, Lcn11, Ldb2, Lepr, Lipn, Lsm11, Lsp1, Ltc4s, Lyz1, Map2k3, Me3, Mfge8, Mfng, Mfsd6, Mgl2, Miga1, Mmp9, Ms4a4a, Msc, Msh5, Mturn, Myo1d, Nadsyn1, Nalcn, Napsa,
Ncapd2, Ndrg4, Nnt, Nr2f2, Nrn1, Nupr1, Ogdh, P3h2, P3h3, P4ha2, Palmd, Pcyox1, Pdgfrl, Penk, Pfkm, Phf14, Phgdh, Phyhip, Pigs, Pkhd1l1, Pla2r1, Plat, Plcb2, Plekhf1, Plekhg5,
Plp2, Pls3, Ccn3, Pou5f2, Ppp1r15a, Prg4, Prodh, Proser3, Prpsap1, Prss53, Pten, Ptgis, Pum1, Qtrt1, Rasa3, Rassf1, Rbm18, Rcn3, Reep1, Rhpn2, Ric3, Rnase4, Zfp36, Rora, Rpp40,
Sat1, Selp, Serpina3c, Serpinb2, Serpinh1, Sertad3, Sfxn3, Slc27a3, Slc43a3, Slc44a2, Slpi, Smim5, Snai1, Snx29, Spring1, Stau1, Stk36, Syt13, Tbc1d2b, Tdg, Tekt2, Tfg, Tie1, Timp3, Timp4,
Tll1, Tmem151a, Tmem177, Tmem184c, Tmem252, Tmem98, Tnk2, Tpt1-ps3, Trp53bp2, Tspan2, Tspyl3, Tuft1, Tysnd1, Ufsp2, Upk1b, Upk3b, Vps45, Vwf, Wdfy1, Yars2, Ypel2, Ywhaz, Zdhhc1, Zdhhc6, Zfp28

Down-regulated or lower (250):
Rnf138, Gpr65, Igkv6-23, Bpnt2, Cops5, Ipo4, H2-Aa, Ppp4r1l-ps, Ppt2, Lars2, Mre11a, Kit, Gm12222, H2-Q7, Klkb1, Cd52, Mmp2, Nudt3, Qdpr, Lrp4, Bcl2a1b, Chd1, Mc1r, Secisbp2l, Rabgef1,
Gfpt1, Cxcl16, Rfc3, Cntf, Gnaz, Dse, mt-Co1, Zfp260, Tlr4, Nedd1, mt-Nd2, Nfyb, Sec61a1, mt-Co3, Lysmd3, Atp8b5, Npffr1, Clec12a, Mex3c, Eif5a2, Rrn3, Nufip1, Susd1, Rpl35a, H2-Q6,
Tmem132a, mt-Nd4, Lipa, Fcer1a, Pde8b, Rpl30, Pold3, Tpk1, Kif5b, Hdc, Rgs1, mt-Co2, Fabp5, Prdx1, Prdx3, H2-Ab1, Epha5, Comt, Hprt1, Ccl11, 4930550C14Rik, Ereg, Cpa3, Zfp91, Ptprs,
Neurl1a, Pcgf5, Lcp2, Fsd2, Exoc1, Fcgr1, Pank2, Clec9a, Ubr7, Rab7b, Ighv1-62-2, Cndp2, Igkv4-59, mt-Nd6, Ferry3, mt-Nd4l, Atp6v1c1, mt-Nd5, Alg1, Cd74, AW822252, Tmem67, Gm19087, Pomp, Slamf7,
Tmsb4x, mt-Atp6, Irf2, Sav1, Fdps, Rnf19b, Igkv17-121, Gm9385, Eef1a1, Mid1, Katnip, Cd72, Acbd3, Tmem171, Mettl6, Asb4, Spef2, Rrp15, Dynlt2b, Nfe2l2, C1qa, Sptbn2, Ehf, Evi2a, Ccdc146,
Casp1, Gabrb1, Ly9, Ly86, Atp5po, Blvrb, Rps29, Tank, Lactb2, H2-DMb1, Clta, Nrp1, Bcl2a1d, Slamf9, Rpl39, Ifi208, Cpq, Smu1, Rars1, Prss34, Akr1b10, Cuedc1, Ahdc1, Bcl2a1a, Adig,
Vcam1, H2-K1, BC051142, Igkv5-43, Inca1, Gzmk, Mab21l3, Pdcl, Psen2, Adap2, Mcm4, Lgi4, Setd6, Dennd2a, Aif1, Hpgd, C1qc, Degs2, Traf3ip3, Pkib, Ighv3-6, mt-Nd1, Ddx23, Ogfrl1, Lep,
Cstb, Sostdc1, Tmem176b, Gadd45b, Cops9, Dlx4, Ubl3, Gdf3, Pde6a, Tlr8, Phkg1, H2-M3, Gm4841, H2-Eb1, Ctss, B2m, Tlr1, Gm19680, Clec4b1, Prkcb, Ighv1-71, Bcas1, Csk, Mia3, Uchl5,
Postn, Adam9, Bnip2, Evl, Jmy, Tmbim4, Rps11, Gzmb, Fcgr4, Rps15a, Tpsb2, Fh1, mt-Nd3, Idh3b, mt-Cytb, Rps27l, Clec7a, Ptpn18, Gtf2a1, Cnbp, Mcpt4, Prkcsh, Gm7389, Acsl4, Apoe,
Id2, Ptpn6, Virma, Pvrig, Gm4034, Nucb2, Gtf2e1, Rps27a, Ttc39b, Ikzf1, Psmb6, Azin1, Cops4, Srgap2, Fhl3, Ankrd44, P2ry14, Igkv9-120, Tyrobp, Cma1, Tnfaip6, Stab2, Got1, Prtg, Rab8b

Set: Nucleobindin-2 Insulin-Sensitivity Food Intake GSE97309 1
Study: GSE97309
